# REDD1_Repression_GDS3558_73_human_Blood Myeloid Cells

Organism: Homo sapiens
Source: Harmonizome dataset GEO Signatures of Differentially Expressed Genes for Gene Perturbations
Set type: gene perturbation
Association: gene-gene associations by differential expression of gene A following perturbation of gene B
Measurement: gene expression by microarray

Increased expression (263):
ABCA1, ABCA6, ABHD17C, ACAD10, ACP6, ADGRE3, ALKBH3, ANXA13, AP2A2, ARFIP2, ARHGAP15, ARHGEF26-AS1, ARSG, ASCL2, ATXN3L, B3GNT1, BCHE, BMX, BPIFB4, BRAT1, BRD2, CACNG5, CAMK2G, CAPN5, CAV2,
CBLC, CCDC68, CCNYL2, CD300LG, CD302, CDNF, CEP20, CFAP299, CHAC1, CHRNA3, CIITA, CLC, CLIC1, CMBL, CMYA5, CNPPD1, CNTROB, CPSF6, CRIM1, CSNK1A1, CSTF2T, CXCR1, DAG1, DDIT4, DERL1,
DLX6-AS1, DMPK, DMRT1, DPP10, DPY19L2, DRD4, ENKD1, EPYC, ESRG, FAM107B, FAM111B, FBXO43, FCGR1A, FGG, FLJ45482, FLVCR2, FNBP1, FOLR1, FRRS1, FUNDC2, GABRA1, GAFA3, GCSAML, GIMAP8, GOLGA4,
GPR65, GPR87, GPSM2, GTSE1, GUSBP5, HDX, HEATR4, HECW1-IT1, HINT1, HMGB4, HMOX1, HNF4A-AS1, HOXA2, IDNK, IFIT1, IGLV1-40, IL12A-AS1, IMPA2, INHBE, INSL5, INSYN2A, KCNH3, KCNJ13, KIAA1191, KLF13,
KRT10-AS1, KTN1, LCE3D, LGMN, LHX8, LINC00240, LINC00293, LINC00710, LINC01282, LINC01300, LINC01419, LIPI, LMX1A, LOC100130429, LOC100130642, LOC100130654, LOC100132891, LOC100379224, LOC100506538, LOC100507534, LOC101927592, LOC101928443, LOC101928622, LOC101929645, LOC102723927,
LOC283914, LOC284294, LOC286087, LOC286178, LOC339803, LOC340178, LOC399900, LOC401585, LOC646482, LOC646626, LOC729307, LOC731157, LRRC37A3, LRRC41, LRRC63, LRRTM2, MAGEB18, MANBAL, MAP7D2, MAZ, MED28, METTL17, MGC27382, MICU3, MIR30C2,
MMRN2, MNDA, MORC1, MOS, MPP1, MPPED1, MRPS18C, MRPS22, MS4A4A, MS4A5, MTA1, MTF1, MYH1, MYH4, MYLK3, MYOM1, NET1, NUDT19, ODAD1, OR5P2, OR8D2, PABPC5, PCGF6, PDE8A, PDK4,
PEX11G, PHB2, PHGDH, PIGQ, PIM3, PIRT, PLA2G7, PLA2R1, PLCH1-AS1, PLEKHG4, POLRMTP1, POU1F1, PPIA, PRDM9, PRR15, PRSS21, PRSS50, PTGFR, RASSF9, REM2, RGS7BP, RHOC, ROBO3, RPS19, RPS6KB2,
S100A13, SCAMP2, SELENOP, SELENOW, SEPSECS, SERPINB4, SFTA2, SHANK2-AS3, SIGLEC17P, SLC16A1-AS1, SLC2A10, SLC35G3, SLC5A1, SLC7A3, SMAD1-AS2, SMIM31, SPMIP9, SSR3, ST6GALNAC2, STAT3, STK11IP, STK16, STK31, STX4, SYMPK,
SYNRG, TAAR1, TAAR5, TAS2R41, TAS2R8, TBC1D2, TBC1D9B, TCERG1L, TCHH, TEDDM1, TGFBI, TLDC2, TMEM183A, TMEM254-AS1, TMEM41A, TRIP12, TSBP1, TTLL5, TXNDC2, UBR7, USP31, USP47, VASP, VMP1, VPS13A-AS1,
VPS29, VPS41, ZDHHC18, ZIC3, ZNF385C, ZNF440, ZNF541, ZNF713, ZNF750, ZNF800, ZNF839, ZNF90, ZXDA

Decreased expression (216):
AADACL2, ABCA13, ABCB8, ABHD6, ACTL8, ADAMTSL3, ADGRG2, ADRA2A, AKAP17A, ALKBH2, ANAPC7, ANKH, ANLN, API5, ARGLU1-DT, ARL8B, ARSJ, ATAD2B, B3GALT5, B3GNT5, BCR, BEND5, C4BPB, CABIN1, CALM3,
CAND1, CASP6, CCDC39, CCL7, CCNA1, CCR8, CD177, CDCA4, CERS1, CHD5, CHIAP2, CHSY3, CKAP5, CLCC1, CLSTN2, COL19A1, CRB2, CRHBP, CTNNA2, CYMP, CYP4A22, DDB1, DMGDH, DPPA4, DRC10,
DRD1, DSTN, DSTYK, EDA2R, EIF2AK2, ENPP7, EXD1, EXPH5, FAM47B, FAU, FBXO38, FHL2, FLJ30679, FOS, FTH1P5, GABRR1, GADD45G, GAL3ST1, GBE1, GFOD2, GHET1, GM2A, GNRH1, GPR35, GPR45,
GPR83, GPR88, GTF2I, H1-3, H2AC8, HAGLR, HAT1, HHCM, HIPK1, HK3, IFNA14, IGSF21, INSC, IVL, KCNAB1, KIAA0087, KIAA0825, KL, KLHDC10, KRT27, KRT75, KRTAP9-3, L3HYPDH, LAMTOR1, LARP6,
LIM2, LINC00298, LINC00309, LINC00471, LINC00566, LINC01255, LINC01333, LINC01426, LINC02145, LOC100130992, LOC100288238, LOC100310756, LOC100506526, LOC101927196, LOC101928460, LOC101928505, LOC101928865, LOC101929116, LOC157503, LOC339975, LOC340581, LOC399716, LOC400748, LOC401463, LOC642776,
LOC729083, LOC729658, LOC730101, LRRC1, MAP1LC3C, MAP2K7, MATN4, MBNL1, MED12L, METTL21EP, MFAP3L, MIR124-2HG, MKNK2, MSLN, MYH16, NAT9, NCALD, NDUFV1, NHERF2, NMI, NPTX2, NR3C2, OR2B3, PAGR1, PAN3,
PARK7, PARP2, PCBP1, PDC, PFKM, PHACTR4, POU4F3, PRO1596, PRO1804, PRSS30P, PTGER1, PTGFRN, PUM1, RASSF8, REN, RGS5, RGSL1, RIMS1, RIPK2, RNF130, RNFT1, RPRD2, RPS16, SAP130, SCN9A,
SEMA3D, SEMG2, SENP1, SH3GLB1, SHOC2, SLC16A2, SLC16A4, SLC17A8, SLC25A25, SLC25A3P1, SLC26A4, SLC66A1, SLC7A2, SOS2, SPANXB1, SPART-AS1, SYNPR, SYPL1, SYT14, TARBP1, TCF15, TCF7L1, TMEM108-AS1, TPH2, TREX1,
TRIM16L, TRIML1, TSHB, TSPAN14, TSPYL6, TUBA1C, TXNDC15, UBE2DNL, UBXN2A, UFC1, VSNL1, XRRA1, ZFYVE27, ZNF132, ZNF536, ZNF778

Study: GDS3558
Link: http://www.ncbi.nlm.nih.gov/geo/query/acc.cgi?acc=GDS3558
